Set: Vitamin K4_SW480
Species: Homo sapiens
Database: Harmonizome dataset Tahoe Therapeutics Tahoe 100M Perturbation Atlas
Description: Vitamin K4 perturbation in SW480 cell line (Tahoe Therapeutics)
Set type: drug perturbation
Association: gene-drug perturbation associations by differential expression of gene following drug perturbation
Measurement: gene expression by RNA-seq

Increased expression (100):
ROBO2 DCBLD2 NAV2 VCL SDK1 ASPH WWOX RPL4 TBC1D8 SLC5A3 AHRR YAP1 EPC2 DNAJC5 WDR43 RAD51B HSP90AA1 UBAP2 CDH13 SKAP1 ANO1 SMURF2 SAMD4A IMMP2L EIF4G1
SFPQ HNRNPA2B1 NCEH1 CD44 SMC1A PDLIM5 ADGRL2 INTS6 EGFR DYRK1A RCOR1 AXIN2 NTSR1 SPTAN1 BCL2L1 TNS3 XRCC5 SMAD3 SERBP1 CENPP SIK3 MAD1L1 NOP56 FRMD5 PMEPA1
GMDS HNRNPM ZZZ3 TRMT11 UTP4 SPATA13 VOPP1 TBL1XR1 NAB1 UCHL3 EXOC4 SORBS1 LRMDA RPTOR CHKA ZNF146 ABTB2 EIF4G2 ANKRD11 PMM2 MRTFA EHBP1 MTAP ZSWIM6 LRP5
STK38L TRAF3 YLPM1 CHST11 SET EIF4B MCU SUCLA2 EIF3A RNPS1 SQSTM1 TAF1 MRPS6 CCDC138 MYO19 SH3RF1 AGAP1 ARSG BCAR3 FTH1 E2F3 AATF CSMD3 ARHGEF3 CACNB4

Decreased expression (100):
GAPDH, TMSB10, TPT1, PABPC1, SLC2A3, RPS6, PGK1, RPS3, EZR, RPL35A, HSP90B1, EEF2, EIF1, ENO1, EGR1, P4HA1, RPS19, PPFIBP1, RPLP1, RPS24, RPS13, RPLP2, SERPINE1, CANX, RPL19,
VIM, TXNIP, RPL12, RPL11, ESYT2, ANXA2, NDRG1, RPLP0, HSPA5, MT2A, RPL23, RPL26, RPL32, CTNNB1, RPL31, ATXN1, ITPR2, PTMA, PERP, SLC25A5, GARS1, RPL36A, ZNF292, RPS21, KDM3A,
KPNB1, GLG1, TOP2A, RPL7A, OXR1, ITGA6, LDHA, KMT2E, FTL, RACK1, EIF4A1, TPI1, KHDRBS1, NUCKS1, PCLO, RPL5, RPL28, SLC2A1, MORF4L2, SCD, RPL36, RPS23, RPL8, RPS5, RPS27A,
ZMYND8, P4HB, ERRFI1, POLR2A, RPS11, NAP1L1, ARL6IP1, MYL12B, ACTG1, ROBO1, RPL13A, H1-0, KRT19, SEMA3A, RERE, AP3B1, WDFY2, RPS25, JMJD1C, ACTN4, RPL9, PIBF1, H3-3B, FOS, RPL27A
